# CRCGN014_HEPG2_24H:D01

Organism: Homo sapiens
Source: Harmonizome dataset Carcinogenome Chemical Perturbation Carcinogenicity Signatures
Set type: small molecule perturbation
Association: gene-small molecule perturbation associations by differential expression of gene following small molecule perturbation
Measurement: gene expression by L1000 assay

penicillin-v-potassium 20.59 um perturbation at 24 h in HEPG2 (Carcinogenome)

Increased expression (1000):
ADRB2, ADGRE5, CXCL2, PNKP, SYNE2, RELB, C2CD2, HERC6, AMDHD2, CHMP6, PPARG, E2F2, TIAM1, ABHD6, MAP7, GATA3, JADE2, IKBKE, PPP1R13B, EPHA3, GSTZ1, GPER1, AGL, COLQ, UBQLN2,
RBMS3, MAMLD1, HROB, GPATCH8, SCT, SFTPB, INTS3, CCNF, CLPX, HLA-DMA, RAB21, TMEM101, FABP6, CBARP, NOTCH1, TREX2, KCND1, S1PR5, KCNH4, CACNA1E, ABCC5, PLCB3, NTRK1, GABRR1, KCNQ4,
APOBEC3F, CASS4, INPP4B, AMHR2, SPATA31A3, CHN1, FSCN2, INSL6, RRS1, TULP1, NRG2, CARMIL1, LAGE3, SGCG, STK10, ATP11B, PDE6A, DENND2D, MLLT11, VAV3, PLCD1, P4HTM, PRH1-TAS2R14, HERC3, MYH13,
OPRD1, PARD6B, NOSIP, HDGFL3, IL13, GNAI1, WNT3, LRRC3, ADTRP, KLHL21, VPS50, CDH20, TAS2R13, ALX4, GALR2, DNAH17, IRGC, POU3F4, TMEM143, SEMA7A, OR10C1, ANGPTL7, CCDC92, KLRF1, DYNLT3,
GNG13, CXCR4, SCN10A, DNASE2B, TNNT3, ZNF552, NMUR1, KRTAP2-3, TET3, SGCA, LIN9, ALDOC, RPP38, OR1E2, CABP5, GNGT2, POU3F3, LHCGR, EAPP, GJA3, DLX6, APOL5, IL5, ADAMTS9, POF1B,
GP6, NTN3, GABRQ, HAND2, BAD, SLC52A1, NEUROG2, TMEM223, DLK2, CHRNB4, LRRC31, NMBR, GJC2, MAGEB3, GUCY2F, MELTF, FAM53B, CCDC82, BRS3, CCL27, SLC26A3, ATP8B3, MAGEC3, MYOT, SOX30,
WDR4, CCDC70, ONECUT2, LAMB4, OR7A17, MRLN, FBXO24, MYH4, LCT, GAGE1, MAGEA11, NFKB1, S1PR2, CLDN14, CXCR2, ROS1, IL17F, NPBWR2, HNF4G, TP53AIP1, KNL1, SPIB, DIPK2B, PSORS1C2, CRHR2,
SCN4A, MLLT1, SPICE1, PF4V1, XPNPEP1, KRT35, OR1A2, PLA2G3, NCR1, PRRG3, TREH, DOT1L, PDE6G, SLC18A1, EDDM3B, FGF8, AIRE, XCR1, APOA4, MAGEB1, CELA2B, IL4, RAB40A, TLX2, FOXB1,
ADRB1, ADCY10, LRIT1, SSTR5, FOXD3, COX6A2, KRT12, TUT1, AGAP2, HLA-DRA, LIM2, NGF, ATP1B4, MCTP2, GUCA1B, AFF3, CNGB1, RAVER2, GRIK4, PPEF2, CCDC9, HIC1, OR5I1, RPS6KA6, FPGT-TNNI3K,
DSG1, TAS2R4, TTC21B, TFDP3, TRIM49B, CCDC177, PHEX, CREBZF, CPLANE2, GPLD1, APOBEC2, EFNA2, ANKS1B, FOXE3, ATXN3L, SDF4, GRIN2D, NTSR2, CEP41, PPARGC1B, LINC02854, DOP1A, BTNL3, FN3K, OR1E1,
MPIG6B, NR1H2, LBX1, SIM1, GSTA3, ENAH, C5AR2, OVOL1, HOXD12, CACNG2, KCNG2, RXRG, MGAM2, PYGM, TUBAL3, SPTLC3, SHOX, MAGEC1, BARX2, IDE, ASB4, LHX3, CA6, ADGRB1, PRM2,
GNB1, HOXA2, RNF17, HTR3B, TEX28, ANP32D, KCNJ9, KCNH1, NPHP1, FRK, SEC14L4, HDAC11, CDC42EP4, ACOXL, TRANK1, DLEC1, KLHL41, CDH12, CCKAR, IFNW1, GUCY2C, MTMR7, GPR39, PRND, CDH9,
DMPK, CASQ2, SYNPO2L, DDI2, SYNGR4, ELOA2, GML, SOX21, SLC26A1, GRK1, COL6A2, MMP1, CT55, NTN1, RCVRN, NKX2-8, CHRNA3, GPR25, RPL3L, OLAH, ZNF385D, OR2S2, COL19A1, CYP2W1, KRT31,
TRPC7, H6PD, GHRHR, HS3ST3B1, PPIAL4H, ZNF507, PCDHB1, JAM3, OR3A1, NEUROG3, GLP2R, RFX3, SH2D3C, SEMA6B, CXCR5, OR10H2, PIH1D1, SIGLEC8, SLC24A4, IL23A, ASCL2, DOCK10, MTA2, RGL4, GAGE8,
COL5A3, PRDM9, PAPOLB, FRMPD1, GSC2, NOX3, EDDM3A, ZBTB6, CACNA1F, EMC10, TTC22, CKMT2, NFATC4, CSNK1D, OSBPL7, CYP2C9, OMP, PHF13, OR1G1, LCE2B, ZNF324B, GNAT3, GABRA6, SNTG2, CYP2C19,
RAD21L1, USH2A, ZFP91, LGALS13, CASQ1, CD5, CFAP68, MTNR1A, RAB40C, LIPE, KISS1, GPR22, CCDC57, SMR3B, SSX3, DEFB126, PLEKHH3, PTP4A3, ZNF157, LMTK1, SBSPON, B3GALT5, LUZP4, ADGB, EXOC6B,
TRPC5, MYO1A, UBASH3A, EPN2, LCOR, SMR3A, KERA, RAPSN, CLCA1, AIPL1, FAM204A, NPY4R2, PIGA, DNAJC17, HCN2, AANAT, NAA11, TBCEL, TNNI1, RPS6KA5, MYH15, TAS2R8, ZNF80, ARHGEF26, SOX14,
VGLL4, TMEM212, TMPRSS5, KLRC4, MYOZ2, IL10, LNPEP, ONECUT1, ADAMTSL2, PAX4, TNMD, OXCT2, OR2F2, CETP, PCDHGA11, WRNIP1, ADAMTS6, NEUROG1, S100A5, ADAM21, TSSK1B, ANGPT4, SPO11, QPCTL, ZNF235,
CCL1, GLRA2, GNAT2, NPAS1, COL14A1, DDX4, GLRA1, DCAF1, CHRND, SCN5A, ADRA1A, PLA2G2F, FASLG, CACNA1S, MC3R, GOLGA6B, PKLR, CHEK2, PRAMEF13, TRAPPC9, POU4F3, TRMO, PRDM5, HOXB8, SCN8A,
GHRH, CSRP3, ACR, BCAT2, ZBTB33, PFKFB4, CRYGA, SHH, F13B, DLX4, IFNA7, SFRP5, BMP3, NEU3, DYRK3, AMH, SPATA6L, NRIP2, DRD3, SPINT4, SH3TC2, AGBL2, UNC93A, ADGRB2, IL21,
HRH4, CFTR, TPSD1, HAVCR1, OR1D2, KCNC1, RIMS1, NHLH1, CACNA1B, SLC39A9, OR10H3, ABCA8, BCL2L10, TNFSF11, FCN2, IL3, AGRP, POM121L2, ZBTB7C, CCDC144A, FGF20, OR1A1, CACNG1, CSPP1, EPHB2,
AMELY, ADAMTS7, DAGLA, RASA4B, PFKFB1, UCP3, CNTN5, ADAM29, TAS2R3, ADRA1D, DUX4, DIAPH3, TCEANC2, IPO8, GPX5, TAAR2, FUT5, SSX1, H1-5, TSSK2, CHRM2, GREB1L, IL3RA, SLC27A3, MYO19,
KCNJ13, TMPRSS15, PGK2, CFAP43, TESPA1, PLEKHG5, CRYBB1, LOC100996750, HCN4, PRDM11, LPA, GLP1R, MROH9, MYBPC1, TRPC3, HSFX2, GTPBP10, PAX7, CYP2C18, DRC9, CFAP46, MFAP2, FZD7, TRHR, CTAGE1,
NPVF, ISL1, CLEC4E, GPR32, FLT3LG, DGKQ, CYSLTR1, TNNI3, NCOR2, SCN7A, LGALS12, LSR, DENND4A, IKZF3, OCM2, TEX12, AVPR1A, TRMT9B, GNRH1, ACTN3, TBX4, ADAMTS20, BRDT, ZNF81, DOCK9,
HIVEP3, CRX, DKK2, GCNT4, UGT2B10, PKD1, JPH2, MAGIX, RAX, UGT2B4, NCR2, KCNK13, SLC15A1, DNASE1L2, PRKN, ZIM2, ZNF132, TAS2R9, SPATA31C1, PHOX2B, EEIG1, INPP4A, GNAZ, SPMAP2, IL37,
PRKCE, CYSLTR2, SPAM1, REM1, UBE4B, PDE6C, GNG12, GPR50, LTBP4, LOC107985101, ATP2A1, MYO3A, TLX3, SEMG2, COQ8B, SUV39H2, GTF3C5, RASL12, CIDEA, BMP15, CAV3, NYX, RHD, POM121, EYA3,
ZNF835, FSTL4, TPK1, NSUN7, GPR135, RASGRF1, OR2J2, TSPAN9, IQSEC3, TLE6, GJA5, KIF25, SLC16A8, GSTA1, IFNA5, SSTR1, H1-1, CDY1, MUL1, TUBA8, VPS13C, MAGEB4, NXF2B, KPLCE, P2RX2,
ZNF75D, ADM2, LOC124907012, OBSCN, RGS9BP, ZNF365, DNMT3L, ZNF492, SLC25A30, NRDE2, MS4A2, ZNF460, KCNV2, MORC1, TRPM3, ADAM7, ANKRD40CL, ST8SIA2, ZAP70, GPR37L1, SSX5, GP5, UFSP2, IMPG1, GNRHR,
TIGD6, CYLC2, DRP2, ADRA1B, PRKCQ, LMO7, PAF1, OR2J3, PTGDR, DEFA5, CRISP1, WDR25, KLK15, INTS9, MYL3, COL6A1, TRAIP, PCDHB8, APLNR, KLRD1, JMJD7, KRT36, MSH4, IRF2, RRAS,
OR2B6, PYCR3, RFPL1, CLDN17, PIWIL1, GPR173, SCN11A, KLF13, WNT4, PRKCH, FGF16, ZSCAN2, KLF2, MTM1, MAF, LMX1B, CERS4, EDA, CENPC, SLC38A4, PDE11A, VAV2, SCRT1, RNF126, IL36RN,
OPN1MW3, GABRR2, FOXD2, DMD, LGALS14, LRTM1, CFAP44, POU3F1, MYL1, RNASE12, CORT, AMELX, ABHD3, MPP2, ABCG1, ZNF442, ADAM20, UST, SLC5A2, ERAP1, GLRA3, SLC18A3, GSTT4, VHL, CASKIN2,
RXFP3, EBF2, RASSF8, ZZEF1, ADRB3, JPH3, CHRNA4, CEP83, HCRTR1, CDKL2, PAX3, GPR88, MATN1, ADAM18, SRPK3, ATP10B, SAGE1, LIMD2, SCD5, OLFML2B, BMP8B, ARHGDIG, MTRF1L, SLC2A4, EZH2,
CHRM4, MIMS2, ACBD4, ADGRG3, INCENP, STIMATE, CEP104, PPP2R1A, PBOV1, GCM2, USP7, STRN, GPR68, LCN1, TRDN, GRIK3, CELSR1, DNMT3A, KIFBP, NKX2-1, THOC6, RAB43, ZNF506, OR10H1, RNF122,
POU1F1, TNN, OTC, ACTN2, RUNX2, MLNR, THRA, CEND1, RAPGEF1, ZBTB7B, ETFDH, SLC9A5, HEYL, GADD45A, GLCE, PLSCR2, SLCO1A2, ZNF343, ZNF440, PARD6A, MCF2L2, CEP164, OR3A3, HOXC5, RRAGB,
CFAP73, GPT, KREMEN2, MEP1A, CARD14, CCDC40, CCDC33, SCNN1D, KLF8, IFNA1, KRTAP1-3, GPS1, AUTS2, FAAP20, FBXL7, POU6F2, MYOZ1, POU2F3, IFNA8, NEBL, PCDHA3, CRYBA1, ADAM30, ATG2A, DUSP8,
GALNT8, TPSAB1, OPRM1, POPDC2, PRR14L, PI15, HES2, ZNF407, PITPNM3, SLC13A4, CNTFR, PGP, ABCG4, OR10J1, KMT5A, KCNJ10, BMPR1B, PLEKHA4, TEX13A, OXT, SLC26A2, IQSEC2, COL9A1, CBX2, TRPV5,
MINAR1, PRDM16, HRC, UGT2B17, MEOX2, ANXA13, PRKCG, CABP2, IKZF4, MYH1, GPR132, ZNF674, EZH1, ACACB, ARR3, CLCN2, N4BP3, KIR3DL1, DYRK1B, KRTAP5-3, ZNF225, MORN1, TDRKH, ASIC3, GTPBP1,
ARHGEF40, WDR48, ZNF750, PRB2, ITGA9, MEP1B, KCNA2, LAMA2, CAPN11, PRAMEF26, MCF2, ERCC2, RFX2, IL9, SPIN2A, LRCH1, CEP72, DNASE1, LRRC49, PTTG2, ACRV1, MAG, TTLL10, DCAF13, ADCYAP1R1,
EVX1, GRM7, PROP1, TCP10L, USP5, TRPV4, OR7A10, RBFOX1, HTR4, ANKH, LGI2, ZIC4, CER1, EDN2, GSTM5, PPP1R37, HTR2C, SPTAN1, NOL10, CATSPERZ, ACADSB, AGBL3, S100G, PSTPIP1, IKZF1,
TUBB4A, ZNF234, STON1-GTF2A1L, SNCG, FAM135A, CDON, LILRB5, KIF24, CDX2, SEMA3D, CHRNA6, SOX1, PWP2, HYDIN, IFNA16, CCN3, KLRC1, UCP1, PAPPA2, SHBG, PCDHGA10, FLVCR2, NXPH3, SLC19A3, OR2H1

Decreased expression (409):
COG7 HSD17B11 CDC20 HACD3 KDM3A RPIA DSG2 LAP3 SLC7A5 TRIB3 IARS2 TNFRSF21 CHMP4B TARBP1 NCK1 PCNA NGRN ADI1 ZDHHC6 PPP2R3C GOLT1B ACOT9 TM9SF3 MRPS16 SACM1L
TERF2IP SLC25A13 HMG20B TIMM9 RGS2 TUBB6 IDH1 TSPAN4 ENOPH1 CNDP2 GTPBP8 LOC124907782 NME6 NT5DC2 ARID5B TRAPPC3 THOC7 ISOC1 LSM5 MRPS2 GDF15 IL10RB CCNB1 ITGB1BP1 TIMCC
NVL CMC2 GNPAT THAP11 RRAGC C1GALT1 TLCD3A KARS1 LAMTOR2 MACF1 TOR1A PLIN3 NME2 FASTKD5 TIMM10 CRK ATF4 B4GALT2 TOMM20 VAMP8 INSIG2 ZMIZ1 UBE2Q1 BFAR OARD1
RNPEP EIF3CL SNRPE DERA YARS2 RFK TAF11 STAT1 PCTP EMC8 MTX2 RDH14 CCDC93 ASCC2 ZDHHC7 MEA1 TRIAP1 SLC16A3 PKIG MTIF2 SPAG4 TOMM6 CHMP1A NOP56 LZTS3
TES DERL2 CHFR VAMP5 GEMIN6 METTL9 HMGCS1 MCFD2 RBM34 TRAPPC12 CES2 CCNB2 RNF167 SNCA MRPL35 PAK1IP1 CD320 TIGAR HEATR6 KRT4 FN1 S100A14 SPCS1 PRDX4 SLC39A1
CHMP5 ACTN1 GGPS1 SS18L1 SLC4A1AP HEXB ARPC2 TGOLN2 RNF103-CHMP3 ESF1 MRPS17 PHOSPHO2-KLHL23 RIOK3 NIP7 SEM1 CYB5R5 EXD2 CTNND1 GGCT RAB5IF TOR1AIP1 TCTN1 ARL4A CIAO1 XPO1
PTPRK TTC19 CTDNEP1 OGFOD1 RABIF GSDME NKRF CCNB1IP1 PCGF1 RABEPK MNT PPID LOC127933115 EIF3I MRPS15 CTSC METTL25B CBX3 NOL8 MRPL3 NOP10 MYDGF FLCN MAFG ZBED2
PACSIN2 ACSL3 DEGS1 AP1S2 AKIP1 MAIP1 SMURF2 PROM1 PPCS NANS NARS1 ZNF23 AUP1 CIAO2B NAGPA KRT23 SUMF2 SNX17 MAP2K1 ITGB2 MRPL17 LYRM4 RHEB CLNS1A ILK
MKKS PMS2 ZNF706 BCS1L NDUFAB1 HLA-E VEGFA NOL7 TMEM268 ANXA3 RABGGTA REEP5 GTF2E1 PPT1 NRIP1 YRDC RAB13 ARPC3 IST1 COA4 TLE1 ZNF85 PTTG1 KANSL1 RPL26L1
SPATS2 KRT8 CXCL9 MRPL18 PSMG2 SH3YL1 TBC1D8 ATRAID DNAJC13 EMC6 SS18L2 RBBP6 AP1G1 COG2 NFATC2IP EIPR1 MFF PPM1G PIEZO1 ARHGEF3 PSRC1 OSTM1 POLR2G SNRPG TCFL5
CAB39 ZMAT3 GATAD1 UBA5 ADIPOR1 LETMD1 KCMF1 MFSD1 GLUL VANGL1 STK38 TMEM123 MRPL16 CNIH4 RNF170 ERP29 TTF1 SALL1 REXO4 MT2A SAV1 ALG8 NME1 WDR26 HAUS4
PLOD2 RPS6KB1 CD151 POLR2H IFRD1 ZNF32 MSMO1 LOC107986346 ENTR1 TMED9 PTS XKR8 EIF2AK3 NMRK1 HNRNPF WDR12 LIG4 HIRIP3 P4HA1 MRPL23 UTP18 PSMD7 GATC PIGP LAPTM4A
MZT2A DCAF16 EGR1 DOLK ANKRD10 DCK INAVA FBXL12 CDS2 FAT1 BET1 PLEKHB2 RAB38 IER5 FBXL2 LMO2 CEP15 FAM3C DNTT CEACAM5 STON1 ITPA SEC61B FBXO7 TAOK3
SMYD2 PAAF1 DDX49 GMCL1 ARL8B SLC25A6 SMIM7 LAMTOR5 CTSB CARM1 EIF2D ATP5MJ UROS ATP6V1G1 ZMYM4 EIF4EBP1 CKLF-CMTM1 SSR1 EPS8L2 TOR4A POLR3F ACTA2 MPHOSPH6 CMPK1 SLBP
DEK GPN1 SSB APRT VPS4B NACC2 NUAK2 HACD2 EVI2B S100A8 RAB23 ASAP2 SNX10 LIAS PSMA4 APOE ACTMAP CCDC51 GLT8D1 SNRPB2 RAI1 PABPC4 PTEN RIC8A DNAJB1
ZNF669 CFDP1 AK4 B4GAT1 CLN3 EIF3M KIZ RTCA TARS2 GTF2H5 ZC3H7A ASDURF IFRD2 NUP42 MRPL37 TMEM33 MAPK13 H2BC5 SEC11A ZNF91 TPM4 CEBPB GPX3 TRAPPC8 SYT17
NDUFAF4 P3H4 TFB2M TALDO1 SIX1 FTH1 PLK2 HRAS RBBP5
